# CPC006 PC3 24H-BRD-K49371609-0.09

Organism: Homo sapiens
Source: Enrichr library LINCS L1000 Chem Pert
Set type: genes differentially expressed after treatment with a drug or compound
Resource: https://clue.io/

Up-regulated or higher (159):
ATP2A3, NPAS2, CDC45, CROCC, KAT6A, SLC25A46, CDC25B, KRT5, GOLGA1, BMP10, CDC14A, NR2E3, A4GALT, RAD51C, EPS8L1, TAF4, TOMM70, SLC27A3, PCLAF, PTGDR, SNCA, C2CD5, IL13RA1, ARL4D, EYA1,
RFX5, ZZEF1, CIB2, BLMH, L1TD1, EPOR, GABRA6, FOXC2, FAM53C, CRX, ITGB3, ERG, FZD1, AGPAT2, DNAJC6, CTNNAL1, GPATCH1, ABCD2, FLJ42627, UBE2C, NTRK1, NRDE2, SESN1, PLPP1, ANP32A,
CYFIP1, PROM1, TACC2, SYNE2, MELK, ARIH1, CCNA1, CCND3, PRRC2C, SLC14A2, C1QA, MAPKBP1, C2CD2L, APOE, COPS8, NSUN5, NVL, COL6A3, ATXN10, ACOX3, CCT8, CSNK2A1, RARB, OGFOD3, DPT,
BCL7C, AFF2, TSKU, STUM, GAPDH, AFF3, BFSP2, CASP8, CAPN1, CYP51A1, NUP153, RBM6, HDGFL3, HTT, ABCF1, SNX13, AQP1, CCDC9, TBC1D31, FAM182B, RHOV, POLE2, CTNNA1, BZW2, HNRNPF,
TBC1D15, BEX4, NSUN3, AKR1C3, DSG2, ADAR, PCNX4, DOC2B, GINS3, DMWD, HIGD1B, L1CAM, RTN2, ARHGEF15, ACO2, AK2, PTPRC, HLA-DQB1, CRKL, IFT122, C5, ADCY2, MRM2, RSU1, COPZ2,
CYP3A43, G6PC2, CDC42BPA, RTN3, AP1S1, PLSCR3, BABAM2, LIG3, ATP5F1D, CYP4F3, PAX8, EYA2, CINP, CDK16, ATF4, ZZZ3, MYC, NEU2, ZNF430, ITGB3BP, DCAF11, LILRA2, CLIP1, HSPH1, FRZB,
FBXO11, HHLA1, ATP6V0E1, ZNF451, ALDH3A2, GABARAPL1, ERG28, GZMH, GRM5

Down-regulated or lower (215):
AASDHPPT, ABCC3, ABCC6, ABCC8, ABCD3, ABCF2, ABO, ABR, ACAT2, ACSBG1, ADAM17, ADCY1, ADGRB3, ADGRV1, ADRA1A, AKR1C1, AKR7A3, AKT1, ALDH1A2, ALDH5A1, ALG6, ALMS1, AMPD2, AMT, AMZ2,
ANAPC5, ANK2, APEH, APOF, APOOL, ARHGAP26, ASAP3, ASF1A, ASGR1, ATF1, ATOSB, ATP2B3, ATP5PD, ATP6V0A1, ATP8B2, ATXN2, ATXN7L1, AURKA, BAZ2A, BCAT1, BCLAF1, BDH2, BECN1, BLK, BLNK,
BLOC1S1, BMP8B, C22orf31, CACNB1, CAD, CALCA, CARTPT, CCDC144A, CCDC85B, CCL8, CCND1, CCNF, CD209, CD59, CD6, CD84, CDC42BPA, CDK1, CDK13, CDK17, CDK5RAP3, CDKN2D, CEP68, CETN2, CFLAR,
CIRSR, CLASP2, CLTB, CMPK1, CNOT8, CNTNAP1, COPZ1, CPNE3, CREBBP, CREBZF, CROCCP3, CSN1S1, CSRP1, CTAG2, CTDP1, CTDSP1, CTRB2, CTTN, CUL4B, CYLD, CYP17A1, CYP1A1, CYP3A43, DCAF16, DLC1,
DLEC1, DNASE2, DPH2, DTL, DUSP4, DYRK1B, EDNRB, EID1, EIF3G, EIF4ENIF1, EIF4G1, ELF4, ELSPBP1, EN2, EPB41L2, ERLIN2, EVI2B, EVX1, EXOSC4, FAM216A, FAM50A, FBXL18, FBXL2, FBXO24, FERMT2,
FHL1, FOSL1, FOXD2, FXR2, GABRG2, GAPDH, GCAT, GOLPH3, GPAA1, GPC1, GPR161, GPR176, GTPBP4, GULP1, GZMK, H2BC8, HAX1, HBB, HESX1, HFE, HNRNPH3, HOXA5, IDH1, IDH2, IFI44L,
IFNA2, IFRD1, IFT122, IGF2R, IGFALS, IL16, IL27RA, IL6ST, ILK, INF2, INHBE, IPO9, ISL1, ITGA2B, ITIH4, KARS1, KCNF1, KCTD5, KIFBP, KLHDC8A, KLK13, LOC644450, MAOB, MAP2K7, MPP3,
MYBL2, MYO9B, NRG1, NRIP3, OPLAH, PEA15, PGM5, PHC1, PLS1, PLXND1, PPP2R5D, PRR5, PYCR3, RAD54L2, RHEB, RPS6KA1, RREB1, RRN3, SCRN1, SHTN1, SLC37A4, SNHG20, STC1, TBC1D16, TIAM1,
TM4SF1, TRAPPC6A, TRIM2, TUBB6, UBXN4, UFM1, VIPAS39, YJU2, ZMIZ1, ZNF783, ZNF787, ZNF79, ZNHIT2, ZNHIT3, ZNHIT6
